Organism: Homo sapiens
Source: Enrichr library Sciplex Drug Perturbation Signatures 2025
Set type: genes differentially expressed after treatment with a drug or compound
Resource: https://jaspar.elixir.no/

Up-regulated or higher (498):
ABCA12, ABCA2, ABCB9, ABHD17C, ABHD2, ACOT7, ADAM17, ADCY9, ADGRA3, ADGRG1, ADGRG6, AFAP1, AGAP1, AGR2, AK1, ALCAM, ANK3, ANKRD50, APBB2, APH1A, APLP2, APOD, ARF1, ARHGAP12, ARHGAP5,
ARID1A, ARL15, ARSD, ASAP2, ATAD5, ATP2B1, ATP6V0B, ATP6V0D1, ATXN1, ATXN7, BASP1, BCAS1, BCAS3, BCL7A, BLTP2, BMERB1, BMP7, BPTF, BRCA1, BRCA2, BRD8, BRI3BP, BRIP1, BRWD1, CA12,
CACNA1D, CACNG4, CADM1, CALCR, CAMTA1, CANX, CARM1, CCDC142, CCDC88C, CCND1, CCND3, CDC123, CDC14A, CDC37, CELF1, CELSR1, CELSR2, CENPB, CERS2, CERT1, CFDP1, CHLSN, CKAP4, CLASP2, CLDN4,
CLTC, CLU, CMYA5, CNKSR3, COBL, COG5, COL5A1, COMT, CRADD, CRCP, CREBBP, CST3, CTNND2, CUEDC1, CUL1, CUX1, CYB561, CYP20A1, CYRIB, DCDC2, DDAH1, DDB1, DENND1B, DENND4C, DEPTOR,
DIAPH1, DICER1, DLG1, DNAJB12, DNAJC1, DNMT1, DOCK1, DOCK6, DOCK8, DSPP, DST, DTNB, DTYMK, DYNC1H1, DYRK1A, ECPAS, EIF2AK3, EIF2S3, EIF3M, EIF4B, EIF4G2, EIF4G3, ELF2, ELOF1, EMB,
EPCAM, EPHA4, ERBB3, ERBB4, EVL, EXT1, EZH2, FADS2, FAM168B, FAM174B, FANCC, FAXDC2, FBXO42, FCHSD2, FGD4, FLNB, FREM2, FRMD5, FTH1, FZR1, GAN, GBE1, GCLC, GLCE, GLI3,
GNA12, GNA13, GNAI2, GNAQ, GNAS, GNB5, GOLGA2, GOLGA3, GOLGB1, GPATCH2, GPC6, GPD1L, GPR137B, GPR137C, GPRC5A, GRINA, GTF3C3, HACD2, HDGF, HECW2, HIVEP3, HMCN1, HNRNPC, HNRNPF, HNRNPH1,
HNRNPK, HRNR, HS3ST3A1, HS6ST3, HSH2D, HSPA5, HUWE1, ICMT, IFIH1, IGFBP4, IGFBP5, ILF2, IMMP2L, INSR, INTS2, IPO7, IQANK1, IQCE, IQGAP1, IREB2, ITM2B, ITSN1, JARID2, JMJD1C, KALRN,
KAT6B, KDELR1, KDELR2, KDM2A, KDM4C, KIAA0513, KIAA1328, KIF21A, KLHDC10, KLHDC4, KPNA1, KPNA2, KPNB1, KRABD5, KRIT1, KRT18, KTN1, LAPTM4A, LAPTM4B, LARP1, LARS2, LATS1, LETMD1, LGALS3, LGR4,
LHPP, LLGL2, LMTK2, LPCAT1, LRCH3, LRIG3, LRMDA, LRP8, LTBP1, LY6E, MACF1, MAML3, MAN2A1, MAP2K2, MAP3K1, MAP3K20, MAP4, MAPK14, MAPK6, MAPKAP1, MARK2, MARK3, MAST4, MBNL1, MCM4,
MCM5, MED12, MED13, MELK, MESD, MGA, MIPOL1, MLEC, MLPH, MPHOSPH9, MPP7, MRPL13, MSI2, MTA3, MTCH2, MTDH, MTHFD1, MYO1D, MYO5C, MYO9A, MYOF, NCEH1, NFKB1, NMD3, NME1,
NOS1AP, NPC1, NQO1, NR2F2, NRCAM, NRF1, NRG3, NRIP1, NSD3, NSRP1, NT5C2, NUDCD3, NUP107, NUSAP1, NXNL2, OAS3, OLA1, OPHN1, OSBPL9, OTULIN, OXSR1, PABPC1, PACS1, PALS1, PAPSS1,
PARK7, PARP14, PATJ, PAXBP1, PCLAF, PCSK6, PDE8A, PDZRN3, PERP, PGCKA1, PHACTR2, PHACTR4, PIAS1, PICALM, PIEZO1, PIGU, PIK3CB, PIK3R4, PITPNC1, PKN2, PLOD2, PLPP1, PLPP3, POLA1, POLR2B,
POTEF, PPIB, PRLR, PRPF40B, PSMB5, PSMC1, PSME4, PTDSS1, PTK2, PTMA, PTPN11, PTPRG, PTPRK, PTTG1IP, QKI, QSER1, RAB10, RAB31, RAB3GAP1, RAD21, RALGAPA2, RALGPS1, RBL2, RBM3, RBMS1,
RDH11, RDX, RERE, REV3L, RGS17, RHBDD1, RHOBTB3, RMI1, RNF13, RNF213, RNF4, ROBO1, RPL12, RPL27A, RPL3, RPL34, RPL39, RPL5, RPL6, RPL8, RPS17, RPS27A, RPS4X, RPS7, RPS8,
RUSC2, SBF2, SCAF1, SCAMP2, SCD, SCUBE2, SDK1, SEL1L, SELENOS, SEMA3C, SEZ6L2, SFMBT2, SFTPA2, SGCG, SGMS1, SH3BP5, SH3D19, SH3KBP1, SIL1, SIN3A, SLC22A23, SLC31A1, SLC35E1, SLC38A1, SLC39A6,
SLC4A7, SLC7A2, SLC7A6, SLC9A7, SLF1, SLTM, SMCHD1, SMG6, SMIM14, SMYD3, SNRPA1, SNX29, SORCS2, SOS2, SOX4, SPG7, SPIDR, SPPL2A, SPTLC2, SPTSSB, SQLE, SRRM2, SSH1, SSH2, SSR2,
ST3GAL3, STC1, STC2, STIL, STRN3, SUCO, SUFU, SUGT1, SULF2, SVIL, SYNCRIP, TACC1, TACSTD2, TAOK1, TBC1D22A, TBC1D5, TBL1XR1, TET2, TET3, TEX2, TGFB2, THRAP3, THSD4, TKT, TM7SF2,
TM9SF3, TMCC1, TMED10, TMED9, TMEM117, TMEM131, TMEM150C, TMEM50B, TMEM64, TRERF1, TRIM37, TRIM56, TRIM66, TRIO, TRIP12, TRPS1, TUBA1C, TUBB, UBA6, UBE2E2, UBE2E3, UBE2G2, UBE2Z, UBL4A, VAV2,
VIRMA, VPS72, WASHC3, WDR43, WDR82, WWOX, YAP1, YME1L1, YWHAB, ZBTB20, ZBTB4, ZCCHC7, ZFP36L2, ZMYM4, ZMYND8, ZNF148, ZNF217, ZNF33B, ZNF43, ZNF518A, ZNF592, ZNF609, ZNF708

Down-regulated or lower (500):
SLC25A29 MAPK1IP1L RPS5 NBEA WWP1 TMPO MNAT1 POGZ GPATCH8 PMEPA1 ZSWIM6 RAD51B MTMR3 TBC1D9 H3-3B PRPSAP1 BLTP3A BCL9L LRP1B TIMP3 TLK2 VAPB FBXW4 RPRD2 HID1
CHD7 PCDH9 PNKD NCAM2 EPB41L5 DMTF1 USP9X MECOM NOL4L TBC1D2B DNM1L NT5C3A TANK DCAF7 SEC22A KRT19 STYXL1 PCDH7 RPL7 EMSY MIDEAS UBR2 LAMP1 GPD2 ANAPC16
NMT1 ARFGEF1 HIF1A PPP2R5E NBPF10 ATXN2L TNRC6B PFKFB3 FRYL ZMYM2 MACC1 PPM1G DIDO1 CCNY EPRS1 CCDC125 PKM MAPK1 ESYT1 ENTPD5 YWHAZ GOLPH3L LITAF TMC4 CSTPP1
LONRF2 SUSD4 GATAD2A PPM1D ESR1 VPS41 DCAF10 CHURC1 CALM2 DOP1B PBX3 LIN52 AARS1 TSC2 MYH9 DSE PPP1R13B HCFC1 UBL3 CCT3 FARS2 MAGI3 PDE7A PPP4R3A ATP9A
ACTL6A NOP53 RALGDS SMC4 ATAD2B RPL18 PPP4R3B TBL1X MZT2B BTBD9 FGF12 RABEPK ANTKMT HSP90AA1 RPS19 RBBP5 CDC42BPB POLR3C GLYR1 IFI6 INPP4B ZNF638 ATP5MJ DOCK7 SNX27
POLA2 ATP6V0E1 TXNIP CEP135 TOB2 NUMB TOP2B NUP210 GTF3C1 STXBP3 STARD10 RPS14 MAPT RIPK2 ACTN4 UBAP2 RPS3 CHD6 PSMD5 SMAD3 ZNF33A SLC7A5 R3HDM2 JUP APRT
MKLN1 TOGARAM1 VTI1A PA2G4 TPD52 UBQLN1 CKAP2 EPN2 NAA15 ENOSF1 NPLOC4 ASCC3 EZR HSPB1 WASF2 SERGEF MAF1 ZRANB3 SIDT1 ZMYM1 PMM2 CCNI IRF2BPL CCT7 RNASEH1
SETX SNRNP200 ZNF292 PAPSS2 LRPPRC CBFA2T3 RNF216 KYNU RBBP4 TGOLN2 UGDH FAM110A UBE2Q2 TMPRSS4 HOOK3 APPBP2 P4HB GRHL2 SIVA1 LRSAM1 DLGAP5 FANCA ZNF821 EPHB4 SEC31A
RABEP1 TGFB1 C2CD3 WDR70 HERC1 NECAB1 CACNA1C FNDC3A PTEN SPATS2 SIAH2 SETD2 TRAPPC9 SLC19A2 CCDC170 UQCC2 PLCB1 PPP4R1 CA8 CBX5 TAF7 HNRNPUL1 SKIC3 KIAA0319L TUBD1
ADD1 NHERF1 SCARB2 DAAM1 BOD1L1 KCTD20 UBN2 PAWR PLXNA4 TADA3 NCOR1 RPS6KB1 ADCY1 POLR1A PDGFB PDSS2 ROCK2 PHIP KRT8 NSD2 ZBTB1 YTHDC1 METTL8 RPL32 RMND5B
PCNT SSBP1 AKAP13 SELENOI POLR2A RAB6A UPF2 XRCC6 ZNRF1 GPBP1 XPOT NCOA2 CAMKMT KNL1 NOP58 PPP1CA EXOC4 TRPM7 SRPK2 FANCM CLIC4 RALY ILF3 ZHX2 AREG
SMURF1 LNX1 MLXIP ISG15 DYNC1LI1 SUPT6H RNPS1 MAN1A2 TNPO1 TRMT2B ATP2A3 ETF1 IGF1R MBTPS1 PER2 XRCC5 ACTG1 PARD6B NPEPPS DNAJC5 RPLP1 BMPR2 NCOA3 GFRA1 SUCLG2
WHRN WEE1 HIPK1 DENR PRPF3 DHX34 GSPT1 CHPT1 DPY19L4 RBM47 CKAP5 MACROD2 TOP1 CPSF7 TRA2B DIP2C KDM5B KMT2E RPL35A PHYKPL TSC22D1 GAPVD1 DNASE1 NBEAL1 RPL38
MICU2 UBE2B TRIM33 CLIP1 RPS18 EMCN PRKCE RFX7 LOC112694756 RAP1B PI4KA RAPGEF2 NVL WAPL MAP3K5 KAZN RPLP0 H1-10 CUL3 SLC6A4 KCTD13 ITPKC OS9 ZNF718 AOPEP
OPA3 RNF138 HELZ ITFG1 RPL28 PXDN SSR4 TNPO2 CAB39 ALG8 HERC2 DNAJB1 WIPI2 HDAC8 PIP4K2A ASXL1 FBXL18 ASXL2 USP32 SMURF2 PALLD AURKAIP1 CADPS2 STMN1 GRB2
MRTFA EHBP1 DDX27 NUP210L RTN4RL1 DIPK2A DLGAP4 SF3B3 GMPS PEAK1 MICU1 HSP90B1 PBX1 PLIN4 SRGAP1 MYBL1 CBX1 COX8A SMIM44 FOXK1 CTR9 SIPA1L1 WSB1 BTBD7 ADAMTS19
MBTD1 ESD VMP1 HEATR6 SLC24A3 SIMC1 RALGAPA1 ZER1 WDR1 SCAI CSNK1A1 PFKL SIPA1L3 SYNPO2 UBTF SH3RF1 BCAS4 RPL10A COX6C RFWD3 PPM1E LMNA TEX10 EIF3H LIMK2
RPL23 RNASE12 CCT6A LDLRAD4 ESRP1 NEDD8 SCAP CTDSPL2 RPL27 TRAP1 CDK5RAP2 PRPF6 SHANK2 XIAP GNPNAT1 SPOP PIK3CA SRRM1 RSRC2 SEMA4B USP39 TPM4 VCL LRR1 FBXL17
UBE4B CWF19L1 PPP3CA ADAM10 ARPC2 KIAA1671 TENM3 USP22 SECISBP2 KDM6A RPS2 SYT1 RPS9 DTNA SEMA4D CA4 DSTN SYAP1 FARSB KLHL24 MAP4K4 TIMELESS MALRD1 DDB2 SACK1H
RAD9A MRPS31 UVRAG SKA2 ADGRV1 RBM6 PSMA5 SERINC5 TATDN1 VPS53 QPRT ABTB2 ATOSA TIAM1 TOP2A KLF6 PUM1 MREG FKBP15 PYGB NCKAP5 PRC1 ZMYND11 GTF3C2 UQCRC1

Gene set: MCF7 THALIDOMIDE 10NM 24H
